# CPC017 A549 6H-gbr 13069 dihydrochloride-10.0

Organism: Homo sapiens
Source: Enrichr library LINCS L1000 Chem Pert
Set type: genes differentially expressed after treatment with a drug or compound
Resource: https://clue.io/

Up-regulated or higher (53):
PWP1, NPM1, DNMT1, UBR7, CFAP68, SGF29, APBA1, IL13RA1, SFRP1, ENTREP3, PID1, SOS2, BRD3OS, ATP8B2, NAXD, CENPE, YRDC, CTNNA1, CYP51A1, NPRL3, MARS1, GMFB, C1orf35, ARHGAP11A, TRAM2,
CCDC30, PPP1CA, NOTCH1, ACTL7A, KLK3, ITGA4, FOXG1, CDC14A, RASGRP2, CLPX, PCBD1, RPA2, ARIH1, ETF1, KCNA2, PSORS1C2, PREPL, TANC2, TALDO1, CUL4B, LMO4, PHKA1, HUS1, ITGB1BP1, GRIK1,
CYP2E1, IRF5, CEP76

Down-regulated or lower (40):
- ACSBG1 (acyl-CoA synthetase bubblegum family member 1)
- CCDC92 (coiled-coil domain containing 92)
- BNC2 (basonuclin zinc finger protein 2)
- CACNG5 (calcium voltage-gated channel auxiliary subunit gamma 5)
- CD8B (CD8 subunit beta)
- ADCY2 (adenylate cyclase 2)
- ACO2 (aconitase 2)
- ZNF862 (zinc finger protein 862)
- HTATSF1 (HIV-1 Tat specific factor 1)
- ERAP1 (endoplasmic reticulum aminopeptidase 1)
- ARHGAP25 (Rho GTPase activating protein 25)
- COG7 (component of oligomeric golgi complex 7)
- HADHB (hydroxyacyl-CoA dehydrogenase trifunctional multienzyme complex subunit beta)
- GTF2E2 (general transcription factor IIE subunit 2)
- HEMK1 (HemK methyltransferase 1, mitochondrial release factors N(5)-glutamine)
- TMEM230 (transmembrane protein 230)
- DPYD (dihydropyrimidine dehydrogenase)
- BLK (BLK proto-oncogene, Src family tyrosine kinase)
- CD81 (CD81 molecule)
- B3GALT1 (beta-1,3-galactosyltransferase 1)
- ANKRD12 (ankyrin repeat domain 12)
- HHEX (hematopoietically expressed homeobox)
- SLC25A16 (solute carrier family 25 member 16)
- CLN3 (CLN3 lysosomal/endosomal transmembrane protein, battenin)
- LMF2 (lipase maturation factor 2)
- ATP2B1 (ATPase plasma membrane Ca2+ transporting 1)
- MYLK (myosin light chain kinase)
- IDH2 (isocitrate dehydrogenase (NADP(+)) 2)
- CACNG4 (calcium voltage-gated channel auxiliary subunit gamma 4)
- GRWD1 (glutamate rich WD repeat containing 1)
- CYP4B1 (cytochrome P450 family 4 subfamily B member 1)
- COL8A1 (collagen type VIII alpha 1 chain)
- XBP1 (X-box binding protein 1)
- CASP10 (caspase 10)
- CLDN7 (claudin 7)
- ERLIN1 (ER lipid raft associated 1)
- CCL18 (C-C motif chemokine ligand 18)
- GPC1 (glypican 1)
- ADM (adrenomedullin)
- EGOT (eosinophil granule ontogeny transcript)
